Set: BRD-K02708799_GSK-1059615_HME1_24_h_1.11_um
Species: Homo sapiens
Database: Harmonizome dataset LINCS L1000 CMAP Signatures of Differentially Expressed Genes for Small Molecules
Set type: small molecule perturbation
Association: gene-small molecule associations by differential expression of gene following small molecule perturbation
Measurement: gene expression by L1000 assay

Increased expression (54):
- 1060P11.3
- ABCA1 (ATP binding cassette subfamily A member 1)
- ATP2B1 (ATPase plasma membrane Ca2+ transporting 1)
- ATP2B2 (ATPase plasma membrane Ca2+ transporting 2)
- BTG1 (BTG anti-proliferation factor 1)
- C6orf62 (chromosome 6 open reading frame 62)
- CAPRIN2 (caprin family member 2)
- CCL20 (C-C motif chemokine ligand 20)
- CFD (complement factor D)
- CLEC7A (C-type lectin domain containing 7A)
- CXCL11 (C-X-C motif chemokine ligand 11)
- DIAPH2 (diaphanous related formin 2)
- DMD (dystrophin)
- DNAJC6 (DnaJ heat shock protein family (Hsp40) member C6)
- EGFR (epidermal growth factor receptor)
- EPHB2 (EPH receptor B2)
- FAXDC2 (fatty acid hydroxylase domain containing 2)
- FLRT2 (fibronectin leucine rich transmembrane protein 2)
- FN1 (fibronectin 1)
- FOXO4 (forkhead box O4)
- GABARAPL1 (GABA type A receptor associated protein like 1)
- GOLT1B (golgi transport 1B)
- HBP1 (HMG-box transcription factor 1)
- HES1 (hes family bHLH transcription factor 1)
- IL15 (interleukin 15)
- ITGAV (integrin subunit alpha V)
- JAG1 (jagged canonical Notch ligand 1)
- KLHL21 (kelch like family member 21)
- KYNU (kynureninase)
- LEFTY1 (left-right determination factor 1)
- LGALS3 (galectin 3)
- NOTCH2NLA (notch 2 N-terminal like A)
- OGT (O-linked N-acetylglucosamine (GlcNAc) transferase)
- P4HTM (prolyl 4-hydroxylase, transmembrane)
- PDGFD (platelet derived growth factor D)
- RNASET2 (ribonuclease T2)
- RSRP1 (arginine and serine rich protein 1)
- SAT1 (spermidine/spermine N1-acetyltransferase 1)
- SELENOP (selenoprotein P)
- SEMA3C (semaphorin 3C)
- SLC35A3 (solute carrier family 35 member A3)
- SNAP25 (synaptosome associated protein 25)
- SOX4 (SRY-box transcription factor 4)
- ST6GALNAC2 (ST6 N-acetylgalactosaminide alpha-2,6-sialyltransferase 2)
- STMN2 (stathmin 2)
- SYT1 (synaptotagmin 1)
- TLR4 (toll like receptor 4)
- TRIM22 (tripartite motif containing 22)
- VNN1 (vanin 1)
- VPS13B (vacuolar protein sorting 13 homolog B)
- VTCN1 (V-set domain containing T cell activation inhibitor 1)
- XK (X-linked Kx blood group antigen, Kell and VPS13A binding protein)
- YPEL5 (yippee like 5)
- ZNF91 (zinc finger protein 91)

Decreased expression (54):
- APBB2 (amyloid beta precursor protein binding family B member 2)
- BIRC5 (baculoviral IAP repeat containing 5)
- BNIP3 (BCL2 interacting protein 3)
- C1QBP (complement C1q binding protein)
- CDC25A (cell division cycle 25A)
- CDC42 (cell division cycle 42)
- CNN3 (calponin 3)
- CYP4B1 (cytochrome P450 family 4 subfamily B member 1)
- DDIT4 (DNA damage inducible transcript 4)
- DHCR24 (24-dehydrocholesterol reductase)
- ELAVL1 (ELAV like RNA binding protein 1)
- ENO1 (enolase 1)
- EZH2 (enhancer of zeste 2 polycomb repressive complex 2 subunit)
- FABP5 (fatty acid binding protein 5)
- FABP7 (fatty acid binding protein 7)
- GINS2 (GINS complex subunit 2)
- GRIA2 (glutamate ionotropic receptor AMPA type subunit 2)
- H4C3 (H4 clustered histone 3)
- HACD3 (3-hydroxyacyl-CoA dehydratase 3)
- HMGCS1 (3-hydroxy-3-methylglutaryl-CoA synthase 1)
- HNRNPAB (heterogeneous nuclear ribonucleoprotein A/B)
- HPGD (15-hydroxyprostaglandin dehydrogenase)
- HS3ST1 (heparan sulfate-glucosamine 3-sulfotransferase 1)
- HSPB1 (heat shock protein family B (small) member 1)
- KRT19 (keratin 19)
- LAPTM4B (lysosomal protein transmembrane 4 beta)
- LSM5 (LSM5 homolog, U6 small nuclear RNA and mRNA degradation associated)
- MALL (mal, T cell differentiation protein like)
- MCM5 (minichromosome maintenance complex component 5)
- MRPL12 (mitochondrial ribosomal protein L12)
- MYCBP (MYC binding protein)
- NME1 (NME/NM23 nucleoside diphosphate kinase 1)
- PCLAF (PCNA clamp associated factor)
- PCNA (proliferating cell nuclear antigen)
- PLK1 (polo like kinase 1)
- PSMB8 (proteasome 20S subunit beta 8)
- RANBP1 (RAN binding protein 1)
- RBBP8 (RB binding protein 8, endonuclease)
- RPA3 (replication protein A3)
- SDHC (succinate dehydrogenase complex subunit C)
- SFN (stratifin)
- SFTPB (surfactant protein B)
- SFTPD (surfactant protein D)
- SLC16A3 (solute carrier family 16 member 3)
- SLIRP (SRA stem-loop interacting RNA binding protein)
- SNRPD1 (small nuclear ribonucleoprotein D1 polypeptide)
- STMN1 (stathmin 1)
- TSPAN13 (tetraspanin 13)
- TSPAN3 (tetraspanin 3)
- TXN (thioredoxin)
- TYMS (thymidylate synthetase)
- UBE2S (ubiquitin conjugating enzyme E2 S)
- USP13 (ubiquitin specific peptidase 13)
- ZWINT (ZW10 interacting kinetochore protein)
